CPC009 VCAP 24H-BRD-K56593336-10.0
Homo sapiens, Enrichr library LINCS L1000 Chem Pert

Set type: genes differentially expressed after treatment with a drug or compound
Resource: https://clue.io/

Up-regulated or higher (135):
AASS, ABAT, ABCA1, ABCB4, ABCF2, ABR, ADCYAP1, ADD3, ADH5, AKAP13, AKAP8L, AKAP9, AKR1C2, ALDOB, ALOX5AP, AMT, AMZ2, ANK1, ANKRD12, AOX1, AP3S2, APOE, APPBP2, ASF1A, ASRGL1,
ATAD2, B3GALT1, BAIAP2L2, BMP3, BNC2, BOP1, BRD3OS, BTN3A3, C11ORF48, C12orf43, C2CD5, C5, CACNA1I, CALCRL, CANT1, CAPRIN1, CASKIN2, CCKAR, CCNA2, CCND2, CCR3, CD81, CDHR1, CEBPD, CEP97,
CETN1, CFH, CGGBP1, CHIC2, CLDN18, CLEC11A, CLEC4A, CLN3, CMAS, COX7A2, COX7B, CRBN, CTF1, DAXX, DDX18, DICER1, DKK3, DNMT3L, DPM2, DTL, EDEM3, EI24, EP300, ERAP1, ERGIC3,
ERLIN1, FDFT1, FGF8, FOXC2, GAPDH, GARRE1, GJB3, GPATCH3, GTSE1, H2BC8, H4C1, HAX1, HEXA, HSP90B1, HSPH1, IGHM, IQGAP1, ITSN2, JUN, KDR, KLF9, LOXL1, LSM14A, LYRM1, MAIP1,
MARS1, MBNL2, MELK, MVB12B, MYLK, NPR2, NQO2, NTRK2, ODR4, P4HA2, PIGH, PKP3, PLXNA1, POLD4, PSME2, PTPRJ, RABL6, RASGRF1, RBM15B, RFNG, RFPL2, RFX1, RINT1, RPAP1, RPL18,
SLC3A2, SMC1A, STX1A, SYNGR3, TAOK2, TFDP1, TMEM258, UNC93B1, XK, ZNF586

Down-regulated or lower (77):
EFCAB14, CHRNA2, PARM1, CPOX, SPTAN1, CRLF1, NR2E3, FXYD5, GPR135, SMNDC1, L1CAM, YRDC, ZNF83, TOX4, RXYLT1, CEP85, TPD52L2, DPP6, CDH19, NUS1P3, FTCD, RECK, BCL7A, LCK, DNAJC24,
FOXA2, GRIA3, TEDC2, CFLAR, TMEM106C, ENPP4, PLXND1, CNOT4, ACAT2, PLPP1, HS3ST1, MAPKAPK2, H4C4, COX7C, AKR1C1, CPSF7, HGF, CPNE3, HNRNPL, ADK, BRF2, ABHD2, GMDS, SLC39A4, INPP4B,
SATB1, ZNF862, HS6ST1, COBLL1, LAMB4, ITGA6, CTNNA1, COL18A1, NIPSNAP1, CLINT1, SLC26A1, FAM234B, APOOL, RETREG1, CABIN1, DENND6B, COPB2, LOX, ARL6IP4, H2AC6, ZNF821, CHMP6, BZW1, CYP2A7, ATP5PO,
ARID4A, ATP6V1E1
